# PKP3

Organism: Homo sapiens
Source: CM4AI KOLF21J CRISPRi Gene Perturbation Atlas, Harmonizome

Up-regulated genes (228):
AANAT, AARS1, ABCA8, ADARB1, AGBL4, ALOX5AP, ALPG, ALX1, ANKRD53, ANXA9, APOD, ARHGDIB, ASCL1, ATOH7, BTNL8, C13orf46, C19orf38, C3orf70, C8orf48, CAAP1, CCKBR, CCR6, CCT5, CDH5, CEP89,
CES4A, CFAP276, CHD9, CHRNB3, CIMIP6, CLDN1, CLDN22, CLIP4, CLRN1, CMPK2, COL20A1, COL28A1, COL8A2, COX7A1, CPA5, CREB3L3, CRHBP, CRX, CRYAA, CRYBB2, CSNK2A2IP, CSRP3, CXCL16, CXorf49C, CYP2A13,
CYP4A22, DCAF4, DCAF4L1, DDN, DDX47, DLL4, DNAJB13, DOK7, DQX1, EIF4E1B, ENTPD8, EPHA10, EPHB3, EXTL3, FADD, FAM110D, FAM111B, FAM131A, FAM237B, FAM240A, FAM43B, FFAR4, FGD2, FMO2, FSHR,
FXYD2, FZD1, FZD9, GADL1, GBP6, GLCCI1, GLT6D1, GLYATL1B, GPR26, GPR62, GPT, GRAP2, GRHL1, GRIPAP1, H3C13, HEATR9, HLA-DPA1, HRCT1, HTR2A, IFT27, IL17B, IMPG2, ITK, KAZALD1, KCNA6,
KCNA7, KICS2, KRT77, KRTAP13-4, LGALS12, LHFPL3, LMX1B, LY9, MAG, MAN1A2, MBTPS2, MEP1A, MORN5, MS4A4E, MSANTD5, MSX1, MT1A, MTMR11, MUC16, MYMK, MYT1L, NAT16, NBR1, NDUFB3, NFKBID,
NOL11, NOTUM, NR1H2, NREP, NRN1, NWD1, NXNL1, NYX, OGDHL, OOSP2, OR10A6, OR10AG1, OR1F1, OR2D2, OR2D3, OR52P1, OR56A4, OR7D4, ORMDL1, OTC, P2RX1, PCDHGB5, PCDHGC4, PDGFD, PHACTR3,
PKDREJ, PLAAT2, PMPCB, PRDM9, PRDX3, PRM1, PTPRC, PXT1, REELD1, RFPL3, RFX8, RHOB, ROPN1B, RPL35, RPS12, RPS6KA4, RPS6KA6, RSAD2, RSF1, RSPH4A, RTN4RL1, SAA1, SAA4, SCGB1D4, SEL1L2,
SERPINB5, SFTPB, SGPP2, SIGLEC15, SIRT6, SIX4, SLC25A37, SLC2A2, SLC2A9, SLC46A3, SLC6A2, SLC7A4, SLC9A3, SMIM36, SMIM41, SNPH, SPATA31G1, SPATA46, SPI1, SPMIP2, STX19, TAX1BP1, TBC1D10C, TBC1D26, TBC1D28,
TBC1D7-LOC100130357, TESPA1, TGM7, THEMIS, TMEM270, TMEM52B, TMEM86B, TMEM89, TMEM9, TMIGD3, TMPRSS13, TOM1L1, TRPM1, TRPM7, TSKS, TSPAN9, TTC36, TTC9B, UBAP1L, USP11, UTS2B, VSIR, VTCN1, VWC2, WFDC6,
ZDHHC5, ZNF436, ZNF573
